Valdecoxib_A-427
Homo sapiens, Harmonizome dataset Tahoe Therapeutics Tahoe 100M Perturbation Atlas

Valdecoxib perturbation in A-427 cell line (Tahoe Therapeutics)

Set type: drug perturbation
Association: gene-drug perturbation associations by differential expression of gene following drug perturbation
Measurement: gene expression by RNA-seq

Increased expression (100):
ADAM17, DLGAP1, RERE, ERRFI1, ANXA1, ALDH1A1, TNPO1, CRIM1, NEK7, PDE4B, LMO7, SLC2A3, OXR1, PABPC1, APBB2, EPRS1, MYL6, TBC1D5, RRM2, NUP58, ZNF292, VMP1, HSP90AB1, AREG, TRIM37,
CLDND1, FEZ2, GASK1B, PRKCI, ECT2, ANKRD36, TFDP2, HNRNPA3, GARS1, CPOX, EPHA5, CSNK1A1, FBXL20, ADGRG6, PJA2, CISD1, GDI2, EML6, IPMK, THOC1, P4HA1, FAR1, HIF1A, ATAD2B, ELF2,
CDK19, LYPLA1, WSB1, NR5A2, DCP2, NCAPD2, UPF2, SCAMP1, DHX40, CHD8, ZNF217, FANCL, RLIM, SFTPA2, SERINC1, EIF4A2, LEMD3, SNRNP200, IQGAP1, ROCK1, RICTOR, CD164, CEP57, NUDT3, TTC21B,
ZBTB20, MORF4L1, HLTF, XRN1, ALDH7A1, PTEN, ZFAND6, ARHGEF12, TAF15, SETD5, RBPJ, KIAA1958, GOLPH3, RBM27, NEMF, MICU3, AVL9, WDR11, SF3B1, ERBB4, CEP192, EIF2AK3, NHSL1, COG5, STRBP

Decreased expression (100):
NLGN1 HSP90AA1 GAPDH SCD VIM ACTG1 PCDH7 HMGA2 HSP90B1 TMSB10 NAP1L1 CELF2 SERPINB2 TPT1 RAB7A RPS19 JMJD1C ZSWIM6 RPS8 RPS6 YAP1 PDE4D ERO1A PTMA TEAD1
BIRC3 RPL23 SLC38A2 MGAT4C YBX3 EGR1 RPL35A HMGA1 RPL34 PHLDA1 TAS2R14 FNDC3B TBL1XR1 TXNRD1 ADIPOR2 PITPNC1 NEBL GNB1 CENPF L3MBTL4 HLA-A LRRTM4 HMGB1 RPLP1 RASAL2
SMC4 TBCA YBX1 ASH1L RPS27 FTL RPL11 ARID2 RHOA CMIP VTI1A RBM39 RPL19 MKI67 TUBA1B CCSER1 NFAT5 RAB10 POTEF EIF4B ZNF638 ERBIN PHACTR4 RPS12 S100A11
TMEM123 RPL12 RPS20 EDARADD RPL37A LRMDA DCBLD2 RPL9 P4HB CDK6 S100A10 RPL37 SRGAP1 DNAH14 CCN2 LOC102724023 CCDC88A NUP98 MAP1B INTS6 RPS16 RPL5 RPL28 CANX DYRK1A
